# CRCGN017_MCF10A.WT.HP_24H:D06

Organism: Homo sapiens
Source: Harmonizome dataset Carcinogenome Chemical Perturbation Carcinogenicity Signatures
Set type: small molecule perturbation
Association: gene-small molecule perturbation associations by differential expression of gene following small molecule perturbation
Measurement: gene expression by L1000 assay

s26948 1.11 um perturbation at 24 h in MCF10A.WT.HP (Carcinogenome)

Increased expression (7):
ACAA1, MNAT1, GRB10, STK10, MAP7, SRC, NUBP2

Decreased expression (24):
- COG2 (component of oligomeric golgi complex 2)
- PCNA (proliferating cell nuclear antigen)
- DHRS7 (dehydrogenase/reductase 7)
- YME1L1 (YME1 like 1 ATPase)
- VPS28 (VPS28 subunit of ESCRT-I)
- RNF167 (ring finger protein 167)
- ETFB (electron transfer flavoprotein subunit beta)
- SGK1 (serum/glucocorticoid regulated kinase 1)
- SPRED2 (sprouty related EVH1 domain containing 2)
- PFN1 (profilin 1)
- IDH3B (isocitrate dehydrogenase (NAD(+)) 3 non-catalytic subunit beta)
- MRPS2 (mitochondrial ribosomal protein S2)
- MSMO1 (methylsterol monooxygenase 1)
- HAT1 (histone acetyltransferase 1)
- PSMB8 (proteasome 20S subunit beta 8)
- UBE3C (ubiquitin protein ligase E3C)
- TM9SF3 (transmembrane 9 superfamily member 3)
- SNRPB (small nuclear ribonucleoprotein polypeptides B and B1)
- HMG20B (high mobility group 20B)
- STAM (signal transducing adaptor molecule)
- UQCR10 (ubiquinol-cytochrome c reductase, complex III subunit X)
- RIPK1 (receptor interacting serine/threonine kinase 1)
- VDAC1 (voltage dependent anion channel 1)
- EIF3L (eukaryotic translation initiation factor 3 subunit L)
